Silenced gene: STX16
Species: Homo sapiens
Database: CM4AI KOLF21J CRISPRi Gene Perturbation Atlas, Harmonizome

Up-regulated genes (230):
ACER1, ADAM7, ADPRH, AIRIM, ALOX15, ANXA2R, ANXA9, AOC3, ARHGAP9, ARMS2, ARSB, AS3MT, ATMIN, B3GNT7, BHLHA9, BTNL9, C1orf162, C2orf78, C5orf52, C6orf58, CA9, CABP4, CAMK2G, CATSPERT, CBLIF,
CCDC154, CCDC68, CCL5, CCM2L, CCR9, CD79A, CDC20B, CDCP2, CDR2, CFAP184, CFAP45, CFAP74, CFC1, CHRNA10, CHRND, CKAP2L, CLEC2A, CLEC4F, CLXN, CPLX1, CPO, CRYAA, CSAG3, CSF2RB, CUL4B,
CXCL13, CYP3A4, DCAF15, DCAKD, DDX25, DIO1, DNAH1, DNAJB7, DUSP10, DYDC1, EBF2, ECEL1, EDC3, EEF2, ENTPD8, ERICH6B, EVI2A, EXOC3L4, F2, FAM228A, FBXL3, FETUB, FGB, FGF18, FGF6,
FNDC8, FOXG1, GALR2, GCA, GDF10, GH2, GLYATL1B, GNRHR, GPX5, HEPN1, HK3, HSPA4, HSPB6, IBSP, IDI2, IFITM10, IL11RA, IL22RA2, IL2RB, INPP1, IZUMO3, IZUMO4, KCNH1, KCNJ4, KIF25,
KLK1, LAMB3, LAMP5, LBHD1, LBHD2, LHFPL2, LHFPL7, LHX2, LOC102723971, LOX, LRRC38, LRRC46, LRRK2, LY6G6C, MAGED4B, MITF, MMP12, MPPED2, MRI1, MRPL33, MSC, MSH2, NLRP10, NOX4, NPPA,
NR5A1, NTN5, OR2J3, OR51G2, P2RX2, PAK5, PATJ, PCDHA13, PCDHB1, PCDHGA3, PIH1D2, PKP3, PLA2G10, PLA2G4D, PLEKHG7, PLGLB2, PLIN1, PLVAP, POF1B, PPP1R12C, PPP1R8, PRICKLE4, PRSS21, PRSS57, PRTN3,
PSKH2, PTX3, RAD1, RAD51AP2, RAPGEF1, RASA4B, RERGL, RGPD4, RGS8, RHD, RNF8, RPS27L, SBK3, SH3TC2, SIPA1, SIRPB1, SIX3, SLC10A6, SLC1A7, SLC25A34, SLC35D3, SLC47A2, SLC66A2, SLC7A9, SLITRK1,
SMIM28, SMIM31, SMIM42, SP6, SPATA22, SPATA31H1, SPDYE17, SPINK14, SPINK4, SPINK7, SPOCK2, SSX3, STMND1, STXBP2, STXBP5, SYNC, TCF21, TF, TG, THEM5, TM4SF18, TMEM204, TMEM217, TMEM219, TMEM40,
TMEM45B, TMPPE, TOMM20L, TOMM70, TPBGL, TPH1, TPK1, TPTE, TRIM72, TRPA1, TSGA10IP, TSHZ1, TSSK4, TTC9, TTLL13, TTLL2, UCP3, VSIG10L2, VSX1, VTI1A, WDR87, ZBED6, ZC2HC1C, ZC3H12D, ZMYM4,
ZNF334, ZNF436, ZNF460, ZNF705A, ZNRD2
